CAG Length-Dependent Genes In 2 Mon Mouse Cortex PMID26900923
Homo sapiens, Enrichr library HDSigDB Human 2021

Study: PMID:26900923
Set type: gene signatures collected for Huntington's disease research
Resource: https://www.hdinhd.org/

Genes (13):
- ALB (albumin)
- APOB (apolipoprotein B)
- CES3 (carboxylesterase 3)
- CYP1A1 (cytochrome P450 family 1 subfamily A member 1)
- CYP1A2 (cytochrome P450 family 1 subfamily A member 2)
- FGG (fibrinogen gamma chain)
- GC (GC vitamin D binding protein)
- GPR153 (G protein-coupled receptor 153)
- GRK4 (G protein-coupled receptor kinase 4)
- POMC (proopiomelanocortin)
- SERPINA1 (serpin family A member 1)
- SULT2A1 (sulfotransferase family 2A member 1)
- TAT (tyrosine aminotransferase)
